Carboplatin-6 mg/kg in Saline-Rat-Spleen-0.25d
Rattus norvegicus, Enrichr library DrugMatrix

Set type: genes differentially expressed in rat or human cells and tissues after a compound
Resource: https://ntp.niehs.nih.gov/drugmatrix/

Up-regulated or higher (299):
Syvn1, Fam117a, Stmp1, Mrps5, Nisch, Srsf11, Taldo1, Arpc1b, Cavin1, Mrps35, Hnrnpa1, Fcmr, Alpk3, Gpsm3, Ly86, Ywhah, Sdhd, Cxxc5, Aldh3a2, Strn4, Fam89b, Psma1, Diaph1, Lyz2, Ppp4r3a,
Ppp1cc, Rps15, Cd53, Eif3h, Msl2, Pycard, Cd63, Son, Cd48, Selenof, Glod5, Tfrc, Cd37, Ube2g1, Papss1, Ppdpf, Prdx1, Lamp2, Acta2, Vps72, Tagln2, LOC100910973, Phkg2, Serp1, Maf1,
Mgp, Cyp1a1, Igfbp3, Vps51, Hrg, Ewsr1, Sparc, Dnpep, Rab11a, Chmp5, Snrpb, Cxcl12, Trappc1, Hadh, Prpf38b, Runx1, Hmgn3, Nubp1, Prph, Rsad2, Rad23b, Sdf4, Wbp1l, C1qb, Hck,
Rps17, Srsf5, Mrpl18, Slu7, Tsc22d4, Nop53, Dohh, Brd2, Smim14, LOC366772, Hspa5, Tnf, Zfp638, Comt, Rbbp7, Clk3, Cops6, Mmp2, Lyl1, Fmnl1, Rere, Fabp4, Gngt2, Arhgap45, Minpp1,
LOC286991, Fcgr3a, Nr1h3, Vsir, Asxl1, Prf1, Ttyh3, Hmgb1, Dyrk2, Rps10, Khk, Dusp2, Banf1, Cox14, Larp4b, Ssbp3, LOC498277, Tmod1, Fxyd2, Scn4a, Jkamp, C1qc, Micos10, Tspan3, Atp5f1c,
Capn15, Cdh1, Rasgrp2, Nptxr, Lrpap1, Ndufs7, Txnip, Pts, Fth1, Rpl10, Gsta2, Zbtb7a, Il2rg, Fgl2, Sdcbp, Atp5f1a, Pnrc2, Nfe2, Unc93b1, Tbca, Hmga2, Ak3, Dmac1, Hsbp1, Hmbs,
Ca2, Lsm14a, Memo1, Mau2, Faap24, Atp1a3, Arfgef1, Psenen, Lage3, Rpl29, Cotl1, Tacc3, Lrba, RT1-DMb, Mapre1, Sertad2, Tyrobp, Sars1, Hectd1, Atp2b1, Maf, Slc45a3, Psma2, Vdac3, Limd2,
Rpl39, Zc3h15-ps3, Rps5, Ccnt2, Ldha, Cdr2, Tcf7, Slc7a7, Emc3, Pkd2, Psma4, Perp, Tmed10, LOC641523, Lcp1, Rbm3, Ninj1, Eif3g, Shisa5, Dhrs11, RT1-Da, Pnpla2, Rps7-ps20, Cldnd1, Ybx1,
Npy, Rasa3, Cxcl10, Acadvl, Dazap1, Gga3, Foxn3, Clic5, Myo9b, Swi5, Gldc, Mbd3, Serpini2, Ppp2cb, Plac8, Npm1, Rac1, Cd8b, Snw1, Stk10, Tpcn1, Katnbl1, Srrm2, Oxa1l, Eva1b,
Hcfc1r1, Rab8b, Sh2b2, Dstn, Selenop, Inhbe, Ptpn11, Tram1, Ldhb, Pdia3, Lck, Sdhb, Tpt1, Hip1, Creld2, Cox7a2l, Xpo1, Tns1, Cope, Rnasek, Fbl, Cisd2, Adora3, Mrps23, Rps11,
Rpl10a, Rnh1, Zfyve21, Btg2, Atp5mc1, Rpsa, Clta, Myh9, Tagln, Tsc2, Rassf5, Septin1, Mxd4, Lsm3, Pld4, Rab11b, Bud31, Edf1, Psmb4, Cic, Rpp30, Acyp1, Gadd45a, Degs1, Rab5if,
Prg2, Hadhb, Cblb, Adrb2, H2az2, Pdcd6, Ghdc, Sh3bgrl3, Mrps16, Ccdc59, Ctsz, Trir, Isy1, Tubb5, Btf3, Ube2j2, Slc25a3, Med1, Ube2b, Mpc1, S100a4, Hnrnpf, Evi2a, Pgk1

Down-regulated or lower (301):
Abcb6, Abhd8, Abi3bp, Acaa2, Actl6a, Adamtsl4, Adprs, Adss2, Aif1, Akap4, Alad, Alas2, Alox15, Ankrd10, Anp32e, Ap2m1, Arap1, ARD1, Arf4, Asic3, Atp5mc2, Atp5mc3, Atp6ap2, Atp6v1a, Axin1,
Baz1a, Bcas2, Bin1, Bnip2, Bnip3l, Bpgm, Btbd1, C17h6orf62-ps1, C1h11orf58, C1qbp, Calm3, Ccl5, Cd1d1, Cd36, Cd40, Cd74, Cdc42, Cdc50a, Cdca8, Cdk1, Cdkn2c, Cep85, Chkb, Chst10, Cisd1,
Ckap5, Clcn1, Clk4, Cln6, Clns1a, Cnot10, Cops4, Cox5a, Creg1, Cse1l, Cxcl11, Cyb561a3, Cyp1b1, Dapk1, Dek, Derl1, Dlgap5, Dnajc24, Dnajc9, Dnase1l3, Dus1l, Dusp7, Dync1i2, Eef1b2, Eif4a1,
Eif4g2, Eif5, Fam174a, Fam98a, Fancd2, Fbh1, Fbxl5, Fbxo7, Fcf1, Fcgrt, Fcna, Fech, Fem1b, Fip1l1, Flna, Fmnl3, Fundc1, Gask1b, Gata1, Gdi2, Ggh, Git2, Gle1, Glul, Gmfg,
Gnb1, Gpbp1, Gpha2, Gpx3, Gripap1, Grn, Gsta3, Gstp1, Gstt3, Guk1, H1f0, Hbs1l, Hdac1, Hemgn, Hexa, Hipk1, Hmgb2, Hnrnpk, Hnrnpm, Hspa8, Htra1, Ibsp, Ifit1, Immt, Ip6k1,
Irf7, Irf9, Isca1, Itm2c, Itpa, Ivns1abp, Jchain, Jtb, Kcna2, Kel, Pnp, Kmt5c, Lig1, LOC100912041, LOC682398, Ltbp4, Ltn1, Macroh2a1, Map4k2, Marcks, Marf1, Mcm3ap, Mcm4, Mfge8, Mkrn1,
Mmp14, Mpp1, Mpst, Mrfap1, Mta2, Mtarc2, Mthfd1l, Mtmr10, Nap1l1, Ndfip1, Nedd4, Nedd8, Nek7, Cbfb, Notch2, Npc2, Nsa2, Nsun2, Numa1, Numb, Nxt1, Oas1k, Osbpl9, Otud4, Pabir1,
Paics, Paxx, Pcf11, Pcna, Pcolce, Pdia4, Pecr, Pgam1, Pgap6, Phb2, Pik3cd, Pilrb2l2, Pnrc1, Pola2, Pole4, Polr2c, Polr2g, Pop7, Ppa1, Ppp1cb, Ppp2r5c, Prc1, Prdx2, Prelid1, Prkci,
Prps1, Psmb10, Psmc2, Psmd11, Psmd6, Psme1, Psme4, Ptcd3, Ptgds, Ptpn6, Ptpn7, Racgap1, Rack1, Rai14, Ran, Rbm10, Rbm17, Resf1, RGD1563521, Rhot1, Rmi1, Rnf114, Rnpep, Rpl21, Rpl23,
Rpl32, Rpl6, Rps19, Rps20, Rps3a, Rps8, Rrp7a, S100a9, Sae1, Samd9, Sap30bp, Sec31a, Serbp1, Sert1, Sf3b2, Shmt2, Slc12a2, Slc16a1, Slc20a2, Slc25a36, Slc6a18, Slc7a1, Slc7a12, Slpi, Smad4,
Smad5, Smco4, Snn, Sod1, Spcs3, Spic, Sptbn1, St3gal6, Stat2, Stradb, Stx1b, Supt16h, Tardbp, Tbce, Tcp1, Tent2, Thada, Timm8a1, Tm9sf2, Tmcc2, Tmed7, Tmed9, Tmem14c, Tmem256, Tmem50a,
Tmpo, Top1, Tprg1l, Traf3ip3, Tsen34, Tuba1b, Tubb4b, Txn1, Uba2, Ube2f, Ube2z, Ubl3, Ucp2, Unc50, Urod, Uso1, Usp18, Usp33, Usp5, Vdr, Wdr13, Wipf1, Xpo7, Ypel3, Yrdc,
Zfp36l2
